# BRD-K34985075

Organism: Homo sapiens
Source: Harmonizome dataset LINCS L1000 CMAP Chemical Perturbation Consensus Signatures
Set type: small molecule perturbation
Association: gene-small molecule associations by differential expression of gene following small molecule perturbation
Measurement: gene expression by L1000 assay

Increased expression (229):
KIT, INTS3, FPR1, PTPRCAP, CORO1A, TNFAIP6, RPS29, MYL9, FST, BPHL, COX17, APOBEC3B, FBN1, HES1, ICAM4, METTL22, MYBPC2, SERPINF1, MRAP, PPP3CB, KARS1, DUSP22, S100A12, CDYL, CYTIP,
MYL12B, IFITM1, TRIT1, P2RY13, MTARC1, MEA1, FLRT2, MPG, QTMAN, SRRM1, RABIF, TMEM260, FFAR3, COG7, TAGLN, TIMM10, TZMP1, PCDHB11, KCNC2, CHPF, GLT8D1, MMP9, SOD2, PEX19, GFI1B,
FAM50B, GYPA, NR1H2, GALNT1, MXRA8, MYCL, TRHDE, GNB1, LYRM4, IAPP, SULT2A1, NDN, PHB2, CUL2, RPL9, SPAG7, CAMKK2, ADA, CCL21, LILRP2, CDO1, CHN2, RAB13, NTAN1, SSX3,
IPCEF1, CCL19, CPED1, CERT1, SIRT5, KCMF1, ZNF576, CNPY3, LDAF1, EXTL2, CXCL2, MYOZ1, FXYD1, PTP4A3, MON1B, MYL6, CHST7, IL1B, GYPE, ZSCAN31, DNAJC8, CERK, MAP7D3, LIN7A, ICAM2,
EIF2D, SEM1, SSUH2, LCN2, LILRA2, EIF3I, ADAMTS2, MANF, CSTA, SUCLG1, ATP5ME, HOXA6, CCNB1, PUS7L, PSRC1, RARA, PFDN4, S100A13, TRIOBP, PSMB10, RABGAP1L, AGPAT1, TUBD1, STX8, SESN1,
TMEM184B, FARS2, MYL12A, GRAP, CXXC4, POLR2F, SNRNP25, RHAG, STAT6, DHX15, PADI4, ADRA2A, PRRX2, ING3, CRYAB, DHPS, MRPL49, ZNF467, C3AR1, HMGN5, ACTC1, HIRIP3, MAP3K8, BCL2A1, FTSJ1,
HBZ, ALDH3A2, HOXA4, MTERF1, MILR1, KLF3-AS1, GCA, ADSL, RPP30, SNRPD2, LYPD3, RNASEH2B, NDUFS2, PPP1R11, TTR, CMA1, ACTA1, NINJ2, ACSM5, CKAP4, HAAO, PSMB6, PRDX2, KLF9, CPPED1,
SGCB, PAM16, ZBTB7C, SNAP29, S100A9, MRPL2, BAAT, LGALS8, PARK7, RPL34, STXBP2, CA14, CLTCL1, ACSS3, HMGN2, HCRT, DHRS7B, PRSS8, ATP5F1A, CLIC1, H6PD, BEX3, PTMA, ATP11B, DBP,
PKIG, CDA, PINLYP, LMBRD1, RSL1D1, RANBP1, PROC, GOT2, VPS50, CDKAL1, RAB1B, NIF3L1, PCDHB3, NEUROD2, NELFE, INTS6, RAB31, TXNL1, CTNNBIP1, MYH2, EMC8, DLEU1, SLC10A1, C12orf43, GABRG2,
DUT, NIN, SEPTIN7, CSF2RA

Decreased expression (244):
AKT1, EPHB4, UBE2A, TNFRSF10B, ASAP1, CEP170B, CDK2, ZBTB24, NEDD4L, RPL13P5, DUSP4, DUSP14, TAF15, NPAS2, WNK1, CNOT6, ETV5, MCM3AP, SMARCA5, KCTD9, MBD1, BMPR2, THAP9-AS1, IMPDH1, IGSF9B,
OR1E1, FHIP2B, GAA, CRYBG1, LRIG1, SLC35F6, AQP2, CHSY1, RANBP2, SIRT7, ATP6V1B2, CTDSPL, GTPBP3, PTGER1, FLRT1, TMEM51, HLA-DRB6, MTUS1, VGF, WWC1, TFCP2L1, ZNF629, BAG1, PDLIM2, RNH1,
ABL2, LYZL6, API5, ST8SIA1, BTBD18, ZNF337, SLC5A4, LY6E, DYNC1H1, XPC, PDE4B, MLANA, BRD7, HS2ST1, NOAZFP, TM4SF4, POM121L2, ABCA3, FN3KRP, ZNF528, SLC6A2, SPTBN5, CYP2U1, USP12P1, MICAL1,
ADPGK, LINS1, PPARD, REEP4, PTCH1, MAN2B1, FGFR2, ZNF816, CABIN1, SNX19, ATP6V0B, SLC16A10, BCL9, KCNJ10, PRPH, APLP2, FAT1, MED23, SNRK, ZNF654, NFIC, KLHL25, YEATS2, PROCR, INPP1,
RASGRF1, MME, CEP131, ATXN1, AKAP1, SECISBP2, PDZK1, DDX3X, TPP1, RAB11A, RUFY1, ZDHHC13, PSIP1, IPPK, RAB15, EGLN3, ARIH1, PRKDC, BIRC7, NDNF, SLC22A6, KIRREL1, UBA5, FBXL12, ENDOU,
SLC67A1, TRAPPC2, SMO, PCNP, PARP1, PRPSAP1, ITGA6, SORCS3, VPS39, GRM6, NOL8, FMO1, TRIM9, LARP4B, MKRN3, GRIN2C, LUZP4, REST, CRYBB2P1, SIN3B, GRIA1, PPP2R3A, HERC2, BGN, MC5R,
SLC45A2, LUC7L2, RBM5, TSN, LPP, TNK2, SLC9A8, SYNGR2, TAF4B, PRPF3, IL13RA1, ZNF195, CCDC7, GPR137B, NUP188, CTNNB1, SHCBP1, HRK, ZNF768, ZNF510, MSN, SEMA4D, SMARCC1, QTRT2, SIPA1L1,
ANXA2, CEP250, GAPDHS, IL13RA2, FGF4, RUNX3, TRIM31, SFMBT1, TAS2R13, SEMA4A, WIF1, LRRFIP1, WDR91, IFNA10, SMG7, RGCC, OCA2, SMOX, LGALS13, ZNF268, DDB1, CEP164, MEGF6, TSC22D4, TMEM143,
MMP24, SMARCA2, TSPYL1, ZNF562, MOB3B, SEC24B, GNG12, RASAL1, PLEKHS1, YTHDC2, FAM66D, FDXR, GORASP2, GSTT2, PTPRK, LAD1, BAZ1A, MOXD1, MBTPS2, EOGT, HNRNPA0, HEATR1, RGS20, KRT85, MAB21L4,
ATR, SLC39A14, L1CAM, HNRNPH1, ZNF221, USH1C, EPO, FAM120A, RAB3GAP1, C2CD3, BAMBI, SLC16A6, LIG1, USP4, SHC3, PTGER3, UMOD, CASK, SLC67A1-AS
